LJP005 MCF7 24H-PD-0325901-1.11
Homo sapiens, Enrichr library LINCS L1000 Chem Pert

Set type: genes differentially expressed after treatment with a drug or compound
Resource: https://clue.io/

Up-regulated or higher (33):
VTCN1, HOXC6, PLEKHB1, KYNU, ALDOC, ESR1, LRIG1, GSTA4, GOLGA8A, PIK3R1, PBX1, CXCL14, TMT1A, MPPED2, PIK3R3, IKBKE, RAB29, PRKCD, HEBP1, RFX5, CADM1, SOCS2, BAMBI, ACKR3, STC1,
CHN1, PDCD4, DSP, GPER1, KRT15, MYB, STXBP1, IFI27

Down-regulated or lower (49):
- ADGRG2 (adhesion G protein-coupled receptor G2)
- ADORA2B (adenosine A2b receptor)
- ALDH1A3 (aldehyde dehydrogenase 1 family member A3)
- ANGPT1 (angiopoietin 1)
- CAVIN1 (caveolae associated protein 1)
- CCL19 (C-C motif chemokine ligand 19)
- CD52 (CD52 molecule)
- COTL1 (coactosin like F-actin binding protein 1)
- CXCL13 (C-X-C motif chemokine ligand 13)
- DKK1 (dickkopf Wnt signaling pathway inhibitor 1)
- DPYD (dihydropyrimidine dehydrogenase)
- DSE (dermatan sulfate epimerase)
- DUSP4 (dual specificity phosphatase 4)
- EGR1 (early growth response 1)
- EGR2 (early growth response 2)
- EGR3 (early growth response 3)
- EIF5A (eukaryotic translation initiation factor 5A)
- F2RL1 (F2R like trypsin receptor 1)
- FABP5 (fatty acid binding protein 5)
- FN1 (fibronectin 1)
- FOSL1 (FOS like 1, AP-1 transcription factor subunit)
- FST (follistatin)
- HMGCS2 (3-hydroxy-3-methylglutaryl-CoA synthase 2)
- HPGD (15-hydroxyprostaglandin dehydrogenase)
- INHBA (inhibin subunit beta A)
- INPP4B (inositol polyphosphate-4-phosphatase type II B)
- ITGB5 (integrin subunit beta 5)
- ITGBL1 (integrin subunit beta like 1)
- LIF (LIF interleukin 6 family cytokine)
- LOXL1 (lysyl oxidase like 1)
- MAGEA3 (MAGE family member A3)
- MARCKS (myristoylated alanine rich protein kinase C substrate)
- MLPH (melanophilin)
- NETO2 (neuropilin and tolloid like 2)
- NFKBIE (NFKB inhibitor epsilon)
- NID2 (nidogen 2)
- NNMT (nicotinamide N-methyltransferase)
- PDGFC (platelet derived growth factor C)
- PPARG (peroxisome proliferator activated receptor gamma)
- PYGL (glycogen phosphorylase L)
- S100P (S100 calcium binding protein P)
- SOX9 (SRY-box transcription factor 9)
- SPP1 (secreted phosphoprotein 1)
- SPRED2 (sprouty related EVH1 domain containing 2)
- SRC (SRC proto-oncogene, non-receptor tyrosine kinase)
- TCF7L2 (transcription factor 7 like 2)
- TIAM1 (TIAM Rac1 associated GEF 1)
- TSPAN8 (tetraspanin 8)
- TUBA4A (tubulin alpha 4a)
